# Bone Marrow Evi1-Overexpressing Leukemia GSE147736 2

Organism: Mus musculus
Source: Enrichr library RNAseq Automatic GEO Signatures Mouse
Set type: genes differentially expressed between conditions of a GEO RNA-seq study

Up-regulated or higher (250):
9930111J21Rik2, Abca13, AC125149.3, AC132444.1, AC133103.1, AC133103.2, AC149090.1, AC168977.1, Acap1, Acox3, Adamts17, Adgrg1, Adipor2, Afap1l1, Aff3, Ajuba, Angpt1, Ankrd22, Apobec3, Apobr, Arhgap4, Arhgef18, Ash1l, Atp13a2, Atp1a3,
Atp2b4, Atxn1, BC064078, Bcl2l14, Bin2, Bkgd, Bpifc, Btbd8, C3, Camkv, Capn11, Carmil2, Ccl9, Ccnd1, Cd200r3, Cd300lb, Cd68, Cdk19, Cep68, Cfap53, Chd3, Chi3l1, Chrnb1, Ckm, Clec12a,
Clec4g, Clstn3, Cnn2, Col19a1, Col4a1, Cped1, Cracr2b, Csprs, Ctr9, Ctsa, Ctxn1, Cuedc1, Cxcr2, Cxxc5, D930048N14Rik, Dach1, Dbn1, Deptor, Dhrs3, Dnaaf3, Dnah8, Dnmt3a, Dync2li1, Eeig1, Egfl7,
Egln3, Endou, Epb41l3, Epha7, Erbb3, Erg, F13a1, Faah, Fam135a, Fbp1, Fcsk, Flnb, Fmnl2, Fmo1, Fut8, Fyb1, Gdf3, Git2, Glrx, Gm20532, Gm2058, Gm8113, Gmip, Gpc2, Gpr174,
Gpr179, Gria3, Grk2, Gsta4, H1f0, Hacd4, Haghl, Hbb-bt, Heatr5a, Hk3, Hpse, Hs3st3b1, Iffo1, Ighm, Ikzf2, Il16, Il17rb, Inpp5j, Itga1, Itgam, Itih5, Kdm5b, Kif21b, Krr1, Krt80,
Large2, Ldhb, Lmo1, Ltb, Ly86, Lyst, Lyz2, Man2b1, Map4k2, Mbd6, Mc5r, Mecom, Mfng, Mfsd1, Mgst2, Mlkl, Mmp11, Mov10, Mrc2, Mrgpra2a, Mrgpra2b, Ms4a4b, Ms4a4c, Ms4a6b, Msrb3,
Mtdh, Mxd4, Mxi1, Nat8l, Nbeal2, Neu1, Npy, Nxpe5, Ogt, Olfm4, Or5m11b, Padi2, Padi4, Pcdhb12, Pcmtd2, Pear1, Pglyrp2, Pi16, Pik3c2b, Pisd-ps1, Pak1, Plcd3, Plekhg5, Plekhh2, Plppr3,
Plxnd1, Pnisr, Pou2f2, Ppp1r18, Ptgir, Ptk7, Ptp4a3, Ptpn18, Ptpn6, Pyroxd2, Rab11fip3, Rab11fip4, Rabgap1l, Rapgef3, Rapgefl1, Rec8, Retreg1, Ric8a, Robo4, Rsad2, Rsrp1, Rufy2, Ryr1, S100a8, S100a9,
Samd10, Samhd1, Satb1, Scd2, Scd3, Selp, Septin1, Serpini1, Sesn1, Sfxn3, Sh2d3c, Shisa7, Slc35b4, Slc43a2, Slc4a8, Smim14, Snn, Sp110, Sp110-ps1, Sp140l2, Spats2, Spint2, Spns2, Spns3, St3gal2,
St8sia4, Rp2, Tbc1d10c, Tbc1d2, Tdrd9, Tert, Thsd1, Timp2, Traf3ip3, Trappc5, Treml2, Trim12a, Trim12c, Trim30b, Trim34a, Trp53inp1, Tuba1a, Uba7, Usp20, Vmp1, Ypel2, Zfp518b, Zfp760, Zfp783, Zfp950

Down-regulated or lower (250):
Gimap6, Tspan32, Lamc1, Mmp2, Ifitm1, Slc43a3, Myo1f, Stom, Emilin2, Crim1, Hoxa9, Evl, Hlf, Samd14, Oaf, Itpr2, Csrp3, Ppp1r9a, Rag1, Slc24a3, Plod2, Slpi, Kcng2, Cds1, Ptms,
Gm14648, Sord, Xylt1, Cracdl, Lipo3, Hmgb1-ps2, Map7d3, Lars2, Me3, Cd72, Camk2b, Slc7a5, Pde2a, Tmem184c, Mtss1, Nckap1, Tiparp, Atp6v0a1, Cst7, Afdn, Ppargc1b, Atp13a3, Dyrk3, Hoxa3, Plscr4,
Sod1, Cotl1, St14, Gm28635, Gzmb, Elapor2, Ccr2, Btbd3, Zfp462, Tgfbr3, Gm2223, Mgat5, Kbtbd11, Selenop, St8sia6, Rab4a, Cacna2d1, Nrp1, Prss34, H2-Ob, Gm5960, Dock1, Erc1, Cyp2j9, Mfsd2b,
Prkch, Gucy1b1, Dpy19l1, Nedd4, Hoxa10, Syne2, Klhl4, Bin1, Plscr1, Vpreb1a, Entrep3, Dnah12, Csf2rb, Mical3, Gna14, Lpin2, Stx3, Sestd1, Prss50, Endod1, Acsl4, Abcg2, Hoxa7, Rgs1, Pcbp3,
Arhgap32, Dntt, Adamts3, Cd164, Sox5, Ralgps2, Ass1, Igll1, Kctd12, Nfkbia, Gvin3, Hgf, Camk2d, Iqgap2, Ccnd2, Adgrl4, Map3k6, Rps4l, Sh2b2, Igfbp4, Hnf4a, Dpysl2, C1qtnf6, Trio, Erdr1x,
Tnik, Ptger4, Zfp992, Tshz3, Enpep, Gm12715, Tjp1, Hnrnpll, Il17ra, Kcne3, Chst15, Slc28a2, Cplx2, Lgals9, Il7r, Sgsh, H2-DMa, Itgal, Hoxa6, Agpat3, Ltbp3, Hoxa4, Tnfaip3, Fam234b, Tspan13,
Cnr2, Vldlr, Pced1b, Acss1, Lpcat2, Dnajc6, Cdc42bpa, Slc35f2, Adgrl1, Elane, Fam171a1, Galc, Capn2, Cd59a, Slc12a4, S1pr1, Adgrg7, Efcc1, Spry1, Galnt10, Slc22a3, Pex26, Hoxa5, Pou2af1, Tslp,
Arhgef5, Peli2, Abcb4, Tpcn1, Itgb5, Ptger3, Fzd6, Calcrl, Asns, Hspa5, Fkbp9, Sytl4, Plekhg3, Ache, Dapk1, Atp1b1, Heyl, Cyp2r1, Lmna, F2r, Spry2, Tfr2, Cd19, Impdh1, Ppic,
Slco3a1, Sipa1l1, Slc20a1, Trem3, Gvin-ps6, Ptpn3, Gcnt2, S1pr3, Mtfr2, Mdga1, Apol7e, Rnf180, Adcy6, Nav1, Asap1, Cmtm3, Mllt6, Gm10709, Ctla2a, Anxa3, Camk1d, Itpa-ps1, Mgat4a, Treml1, Hdc,
Dmwd, Tns1, Cyp2j6, Pdgfrb, Trib2, Ifi209, Papss2, Ckap4, Cnn3, Syde2, Nmral1, Slc2a10, Ablim1, Rell1, Serpinf1, Pcdh7, Pdzph1, Phyhip, Il31ra, Itgb3, Syne3, Jun, Axin2, Arhgap10, Pgam1

Study: GSE147736
